# CPC015 ASC 24H-lobendazole-10.0

Organism: Homo sapiens
Source: Enrichr library LINCS L1000 Chem Pert
Set type: genes differentially expressed after treatment with a drug or compound
Resource: https://clue.io/

Up-regulated or higher (35):
- ADAMTS8 (ADAM metallopeptidase with thrombospondin type 1 motif 8)
- ADAP1 (ArfGAP with dual PH domains 1)
- AKR1A1 (aldo-keto reductase family 1 member A1)
- ANGPT2 (angiopoietin 2)
- APMAP (adipocyte plasma membrane associated protein)
- ASMTL (acetylserotonin O-methyltransferase like)
- ASPN (asporin)
- ATXN2L (ataxin 2 like)
- BAIAP2 (BAR/IMD domain containing adaptor protein 2)
- CDC14B (cell division cycle 14B)
- CHCHD7 (coiled-coil-helix-coiled-coil-helix domain containing 7)
- CLN8 (CLN8 transmembrane ER and ERGIC protein)
- DNAJA2 (DnaJ heat shock protein family (Hsp40) member A2)
- ENPP1 (ectonucleotide pyrophosphatase/phosphodiesterase 1)
- FBLN2 (fibulin 2)
- HLA-DRA (major histocompatibility complex, class II, DR alpha)
- IGF1R (insulin like growth factor 1 receptor)
- ITGB5 (integrin subunit beta 5)
- KCNF1 (potassium voltage-gated channel modifier subfamily F member 1)
- KCNJ12 (potassium inwardly rectifying channel subfamily J member 12)
- KCNS3 (potassium voltage-gated channel modifier subfamily S member 3)
- MAP2K2 (mitogen-activated protein kinase kinase 2)
- MEIS3P1 (Meis homeobox 3 pseudogene 1)
- MTMR7 (myotubularin related protein 7)
- NBR1 (NBR1 autophagy cargo receptor)
- NCR3 (natural cytotoxicity triggering receptor 3)
- NOX4 (NADPH oxidase 4)
- OTOF (otoferlin)
- PAN2 (poly(A) specific ribonuclease subunit PAN2)
- PRDM2 (PR/SET domain 2)
- SERPINA6 (serpin family A member 6)
- TMEM230 (transmembrane protein 230)
- TNFRSF25 (TNF receptor superfamily member 25)
- UTP14A (UTP14A small subunit processome component)
- ZNF10 (zinc finger protein 10)

Down-regulated or lower (36):
- TALDO1 (transaldolase 1)
- NR2F6 (nuclear receptor subfamily 2 group F member 6)
- RFX5 (regulatory factor X5)
- SGCB (sarcoglycan beta)
- PKP3 (plakophilin 3)
- WDR83OS (WD repeat domain 83 opposite strand)
- ITGB3 (integrin subunit beta 3)
- ZNF862 (zinc finger protein 862)
- CASP2 (caspase 2)
- RALB (RAS like proto-oncogene B)
- ST3GAL6 (ST3 beta-galactoside alpha-2,3-sialyltransferase 6)
- ZNF83 (zinc finger protein 83)
- CHEK1 (checkpoint kinase 1)
- KPLCE (KPRP N-terminal and LCE C-terminal like protein)
- CALM1 (calmodulin 1)
- RARB (retinoic acid receptor beta)
- PNLIPRP2 (pancreatic lipase related protein 2 (gene/pseudogene))
- PIN1 (peptidylprolyl cis/trans isomerase, NIMA-interacting 1)
- LINC00574 (long independently transcribed non-coding RNA 574)
- CD55 (CD55 molecule (Cromer blood group))
- HNRNPL (heterogeneous nuclear ribonucleoprotein L)
- PTPN21 (protein tyrosine phosphatase non-receptor type 21)
- DUSP4 (dual specificity phosphatase 4)
- CSTF1 (cleavage stimulation factor subunit 1)
- RSRP1 (arginine and serine rich protein 1)
- ASCL1 (achaete-scute family bHLH transcription factor 1)
- HBB (hemoglobin subunit beta)
- HBS1L (HBS1 like translational GTPase)
- CD7 (CD7 molecule)
- BMP7 (bone morphogenetic protein 7)
- COLGALT2 (collagen beta(1-O)galactosyltransferase 2)
- TRIM13 (tripartite motif containing 13)
- ARHGAP33 (Rho GTPase activating protein 33)
- GNG11 (G protein subunit gamma 11)
- DLEC1 (DLEC1 cilia and flagella associated protein)
- ELK4 (ETS transcription factor ELK4)
